GSE239688 2 V 3 CANAGLIFLOZIN HUMAN (part 2 of 2)
Homo sapiens, Enrichr library RummaGEO DrugPerturbations 2025

Study: GSE239688
Set type: genes differentially expressed after treatment with a drug or compound
Resource: https://rummageo.com/

Down-regulated or lower, continued:
CANT1, CAP1, CAPN1, CAPN2, CAPN5, CARM1, CASP2, CASP4, CASP8, CAV1, CAV2, CBL, CBR3, CBX1, CCBE1, CCDC102A, CCDC137, CCDC47, CCDC50, CCDC6, CCDC69, CCDC80, CCDC82, CCDC85B, CCDC86,
CCDC88A, CCDC93, CCDC9B, CCN3, CCNE2, CCNJL, CCNY, CCRL2, CCT5, CD109, CD151, CD24, CD274, CD44, CD59, CD68, CD99, CD99L2, CDA, CDC25A, CDC25B, CDC27, CDC37, CDC42BPA, CDC42BPB,
CDC42EP4, CDCA4, CDCA5, CDCA7L, CDCA8, CDCP1, CDH11, CDH2, CDK11B, CDK16, CDKN3, CDR2L, CDS2, CENPB, CENPF, CENPI, CENPL, CENPO, CEP104, CEP170, CEP41, CEP55, CERK, CETN2, CFAP20DC,
CFH, CGAS, CHAF1B, CHCHD1, CHD1, CHML, CHMP4B, CHN1, CHPF, CHPF2, CHRAC1, CHST11, CHST3, CHST7, CHURC1-FNTB, CIP2A, CKAP2L, CKAP4, CLASP1, CLASP2, CLCF1, CLCN4, CLDN11, CLDN14, CLIC4,
CLINT1, CLMB, CLMP, CLOCK, CLPTM1L, CLSPN, CLSTN1, CLTC, CMIP, CMSS1, CMTM3, CNIH3, CNN2, CNN3, CNTNAP1, COG1, COL12A1, COL13A1, COL18A1, COL1A1, COL4A1, COL4A2, COL4A6, COL5A1, COL6A1,
COL6A3, COMMD3-BMI1, COMMD5, COPS9, CORO1C, COTL1, COX16, COXFA4L3, CPEB4, CPNE1, CPNE3, CPQ, CPSF1, CPTP, CPVL, CREG2, CREM, CRIM1, CRTAP, CRYBG3, CSNK1D, CSTB, CSTF2T, CTHRC1, CTNNAL1,
CTNNBL1, CTSA, CTSB, CTSC, CTSD, CTSZ, CUEDC1, CUL2, CUL4B, CXCL2, CYBC1, CYP1B1, CYP27A1, CYRIB, DAB2, DARS1, DBI, DBN1, DCAF1, DCAF13, DCAF4, DCAF5, DCBLD1, DCBLD2, DCLRE1B,
DDOST, DDX18, DDX39A, DDX3X, DDX5, DENND2A, DENND3, DENND5B, DENR, DERL1, DESI2, DGAT2, DHCR24, DHX34, DHX37, DISC1, DKK1, DLG5, DLGAP3, DLGAP4, DLGAP5, DNA2, DNAJB1, DNAJB6, DNAJC5,
DNAJC8, DNAJC9, DNMT1, DNPEP, DNTTIP1, DNTTIP2, DOCK10, DOCK4, DOCK5, DOP1B, DPF3, DPP9, DRAP1, DSE, DSEL, DST, DTD2, DTL, DTYMK, DUSP3, DUSP4, DUSP5, DUSP6, DUSP7, DVL1,
DYNC1H1, DYNC1I2, DYRK3, E2F3, E2F7, ECD, EEF1D, EEPD1, EFHD2, EFNB1, EFR3A, EFR3B, EFTUD2, EGFR, EHD1, EHD4, EHHADH, EIF2S1, EIF2S3, EIF3C, EIF3H, EIF4A3, EIF4EBP2, EIF5, EIF5A2,
EIF6, ELAVL2, ELF4, ELOC, ELOF1, EMC1, EMC3, EMC7, EMILIN2, EML1, EMP1, EMP2, EMP3, ENAH, ENO1, ENTREP3, ENY2, EOLA2, EPAS1, EPB41L1, EPB41L2, EPB41L3, EPGN, EPHA2, EPHB2,
EPHB4, EPN1, ERAP1, ERAP2, ERCC3, ERCC6, ERCC6L, ERGIC1, ERGIC3, ERH, ERO1A, ERRFI1, ETS1, ETS2, ETV4, ETV5, EXD2, EXO1, EXOC5, EXOC7, EXT1, EXT2, F2R, F2RL1, FAAP20,
FABP5, FADD, FADS2, FAF2, FAM107B, FAM111A, FAM168B, FAM171A1, FAM43A, FAM91A1, FBLIM1, FBLN1, FBN1, FBN2, FBXL19, FBXO11, FBXO21, FBXO27, FBXO32, FBXO34, FCGRT, FCHSD2, FERMT1, FERMT2, FEZ2,
FGD1, FGD6, FGF13, FGF5, FGFBP1, FGFR1, FGFRL1, FHL2, FHOD1, FJX1, FKBP1A, FKBP9, FLII, FLNA, FLNB, FLNC, FLOT1, FMN2, FMNL2, FMNL3, FN1, FNDC3B, FOSL1, FOSL2, FOXA2,
FOXK2, FOXL1, FRMD3, FRMD4A, FRMD6, FSCN1, FST, FSTL1, FTH1, FTL, FTSJ1, FUS, FUT8, FZD2, FZD4, FZD8, G0S2, G3BP1, GALNT2, GALNT3, GALNT6, GANAB, GAS2L1, GAS6, GBE1,
GBP2, GCNT2, GDNF, GDPD5, GET3, GFPT2, GFUS, GINS4, GIPC1, GIT2, GJD3, GLIPR1, GLIS3, GLRX, GLTP, GM2A, GMNN, GMPPA, GNA12, GNAI2, GNAS, GNB1, GNB4, GNE, GNG11,
GNPDA1, GNPNAT1, GOLGA4, GORASP2, GOSR2, GPAT3, GPATCH8, GPC1, GPD2, GPR153, GPR161, GPR17, GPR176, GPR4, GPRC5A, GPRC5B, GPRC5C, GPX8, GRB10, GRB2, GRINA, GRN, GSDMD, GSDME, GSPT2,
GSTM3, GSTP1, GUK1, H1-0, H1-2, H3-3B, H4C15, HAS3, HAT1, HAUS2, HBEGF, HCAR1, HCCS, HDAC11, HDAC4, HDAC9, HDGF, HEG1, HEPHL1, HERC4, HEXIM1, HEY1, HGS, HIF1A, HIPK2,
HIVEP3, HJURP, HLA-A, HLA-B, HLA-C, HLA-E, HLCS, HM13, HMGA1, HMGA2, HMGB3, HMGXB3, HNRNPA3, HNRNPUL1, HOMER3, HOXA11, HOXA9, HPCAL1, HRNR, HSF1, HSP90AA1, HSPA1A, HSPA5, HSPG2, HSPH1,
HTATIP2, HTATSF1, HTRA1, HYAL2, ICAM1, ICMT, ID1, IDS, IER2, IER3, IFFO2, IFI16, IFI44, IFI44L, IFIT1, IFIT2, IFIT3, IFITM3, IFNAR1, IFNAR2, IGF2BP2, IGF2R, IGFBP3, IGFBP4, IGFBP5,
IKBIP, IKBKE, IKBKG, IL11, IL13RA1, IL17RC, IL18R1, IL1B, IL27RA, IL4R, IL6ST, IL7R, INF2, INHBA, INHBB, INPP1, INSIG2, INSYN2B, INTS2, INTS7, IP6K1, IQGAP1, IQSEC1, IRAK1, IRF1,
IRF7, IRS1, ITGA2, ITGA3, ITGA5, ITGA6, ITGB1, ITGB1BP1, ITGB2, ITGB4, ITGBL1, ITM2C, ITPR1, ITPR3, ITPRID2, ITPRIP, ITSN1, IWS1, JADE2, JAG1, JAK1, JKAMP, JMJD1C, JPT1, KANK2,
KANSL3, KAT14, KAT6B, KCNAB2, KCNG1, KCNH8, KCNMA1, KCTD2, KDELR2, KDM1A, KDM2B, KEAP1, KHDRBS3, KHSRP, KIAA0586, KIAA1549L, KIF13A, KIF14, KIF15, KIF1C, KIF20B, KIF3C, KIF4A, KIF7, KIFC3,
KIRREL1, KLC1, KLF10, KLF5, KLF6, KLHL18, KLHL20, KLHL21, KLHL5, KPNA2, KPNA4, KPNB1, KRT10, KRT19, KRT7, KRT75, KRT80, KTN1, L3HYPDH, LAMA4, LAMA5, LAMB1, LAMB3, LAMC2, LAMP1,
LAMP2, LAMP3, LAPTM4A, LARP6, LARS1, LDHA, LDLR, LDLRAD3, LDOC1, LGALS1, LGALS3, LGALS3BP, LHFPL2, LHFPL6, LIF, LIX1L, LMAN1, LMAN2, LMAN2L, LMO7, LOC102724428, LOXL1, LOXL2, LPAR1, LPAR2,
LPCAT1, LPIN2, LPXN, LRATD2, LRCH1, LRFN4, LRIF1, LRP10, LRP12, LRP5, LRRC14, LRRC20, LRRC38, LRRC45, LRRC59, LRRC8E, LRRFIP2, LRRK1, LSG1, LTBP1, LUZP1, LY6E, LZTS3, MACF1, MAF1,
MAGED1, MAGED2, MAGI1, MALL, MALT1, MAML2, MAN2B1, MAP1B, MAP2K1, MAP3K11, MAP3K14, MAP3K20, MAP3K3, MAP3K4, MAP3K6, MAP3K9, MAP4, MAP4K3, MAP4K4, MAP4K5, MAP7D1, MAPK1IP1L, MAPKAPK2, MAPKAPK3, MAPKBP1,
MAPRE1, MATN2, MAVS, MAX, MBNL1, MBOAT2, MBOAT7, MCAM, MCC, MCFD2, MCM3, MCM3AP, MCM6, MCM8, MCRIP1, MECP2, MED10, MED12, MED25, MED6, MEGF6, MELTF, METTL13, MFGE8, MGAT4B,
MGAT5, MGLL, MGST3, MIB2, MICA, MICAL2, MICB, MICOS10-NBL1, MIMS1, MIMS2, MINK1, MKI67, MKRN2, MLKL, MLLT11, MLPH, MMP14, MNAT1, MOGAT2, MOK, MPG, MPRIP, MRC2, MRE11, MREG,
MROH1, MRPL14, MRPL20, MRPS16, MRPS23, MRPS6, MRTFA, MRTO4, MSANTD3, MSH2, MSH3, MSH6, MSN, MSRB3, MST1R, MT1F, MT1X, MT2A, MTCL1, MTDH, MTERF3, MTHFD1, MUC5B, MXRA7, MYADM,
MYBL1, MYBL2, MYCBP2, MYD88, MYDGF, MYH9, MYLK, MYO10, MYO1B, MYO1E, MYO5A, MYO9B, MYOF, MYPN, NAA30, NAA50, NABP1, NACC1, NAGK, NAV3, NBPF1, NBPF10, NBPF14, NCAPG, NCAPG2,
NCBP2, NCEH1, NCK2, NCKAP5L, NCLN, NCOR2, NDRG1, NDST2, NDUFA11, NDUFB9, NECTIN2, NECTIN3, NEDD4L, NEFL, NEK1, NES, NEXN, NFE2L3, NFKBIA, NFKBIZ, NGEF, NGLY1, NHERF1, NHERF2, NIBAN2,
NIFK, NIN, NIPA1, NME4, NMT1, NNMT, NOL9, NOP56, NOTCH2, NOTCH2NLB, NPAS2, NPC1, NPEPPS, NPLOC4, NQO1, NR2C2, NR2F2, NR3C1, NRBF2, NRBP1, NRDC, NRGN, NRIP1, NRK, NRP1,
NRP2, NSF, NSFL1C, NSUN2, NT5C2, NT5DC2, NT5E, NTAQ1, NTN4, NTNG2, NUAK1, NUDT11, NUMB, NUP155, NUP62, NUP85, NXPE3, OAF, OAS2, OAS3, OBSL1, OCIAD2, OLA1, OPN3, OPRL1,
OPTN, ORAI2, OSBPL10, OSBPL6, OSMR, OSR1, OTUD6B, OXTR, P2RY2, P3H1, P4HA1, P4HA2, P4HB, PABPC1, PAFAH1B2, PAICS, PALLD, PALM2AKAP2, PALS1, PANK2, PANX1, PAPSS2, PARD3, PARG, PARP10,
PARP14, PARP4, PARVA, PCNX1, PCNX4, PCYOX1, PDE8A, PDGFD, PDIA3, PDIA4, PDIA6, PDLIM1, PDLIM4, PDLIM7, PDPK1, PDS5B, PDXK, PEA15, PEAK1, PEAR1, PEPD, PEX2, PFDN1, PFKFB2, PFKP,
PFN1, PFN2, PGAM4, PGK1, PGM1, PGM5, PHB1, PHC2, PHF13, PHF19, PHF20L1, PHKA2, PHLDA1, PHLDB2, PHRF1, PID1, PIGC, PIGH, PIGT, PIK3R2, PINK1, PIP4K2A, PITPNC1, PKIA, PKM,
PKN1, PKN2, PKP1, PLAT, PLAUR, PLCD3, PLCE1, PLCG1, PLCXD2, PLEC, PLEK2, PLEKHA2, PLEKHG3, PLEKHG5, PLEKHM1, PLEKHM2, PLIN2, PLIN3, PLIN4, PLK2, PLOD1, PLOD2, PLP2, PLPP6, PLS3,
PLSCR1, PLTP, PLXNA1, PML, PNMA1, PNPLA6, PODXL, POFUT1, POLE4, POLR2B, POLR2L, POLR3A, POLR3G, POPDC3, PORCN, POTEF, POU2F2, PPARD, PPARG, PPDPF, PPFIBP1, PPIF, PPIG, PPIP5K2, PPP1R12A,
PPP1R18, PPP1R9B, PPP2R1A, PPP2R3A, PPP2R5E, PPP3CA, PPP3CB, PPP4R1, PPP6R1, PPP6R3, PRDM4, PRDX1, PRDX5, PREX1, PRG2, PRICKLE1, PRKAR1A, PRKAR1B, PRKAR2A, PRKCA, PRKCH, PRKD3, PRKRA, PRNP, PRORP,
PROSER2, PRPF19, PRPF31, PRPF38B, PRPF40A, PRR11, PRRC2C, PRSS23, PRSS3, PRXL2B, PSEN1, PSEN2, PSMA3, PSMA7, PSMB8, PSMC5, PSMD1, PSMD12, PSMD14, PSMD2, PSMF1, PSMG2, PTDSS1, PTGFR, PTGS2,
PTHLH, PTK2, PTK6, PTK7, PTP4A2, PTPN11, PTPN12, PTPN14, PTPN2, PTPN21, PTPRA, PTPRK, PTPRM, PTPRS, PTTG1IP, PTX3, PUF60, PWP1, PXDN, PXMP2, PYDC1, PYGB, PYGL, QKI, QSER1,
QTRT2, R3HDM1, RAB11FIP5, RAB15, RAB22A, RAB27B, RAB3B, RAB3GAP1, RAB5IF, RAB8A, RAC2, RAD18, RAI1, RAI14, RALB, RALGAPB, RAN, RANBP3, RAP2B, RASL11A, RASSF2, RASSF4, RASSF8, RAVER1, RBBP5,
RBL1, RBM25, RBM3, RBMS1, RCAN1, RCN3, RECQL, REEP3, REEP6, RELN, REPS1, RER1, RFTN1, RGMB, RGS19, RHBDF2, RHOBTB3, RHOF, RHOQ, RIC8A, RIN1, RIN2, RIOX1, RIPK2, RIPK4,
RNASE3, RNASE7, RNASEH1, RND3, RNF114, RNF144A, RNF145, RNF19A, RNF213, RNMT, ROCK2, RORA, RPE65, RPN2, RPS24, RPS6KA3, RPS6KA4, RPS6KA5, RPTOR, RRAS, RRBP1, RRM2, RRP1B, RSF1, RTEL1,
RTF1, RTF2, RTKN2, RTL8C, RTN4, RTRAF, RUNX1, RUNX2, RUNX3, S100A10, S100A11, S100A6, S1PR3, SAA2, SACK1D, SACS, SAMD4A, SAMD8, SAP130, SAP30BP, SAR1A, SCAF1, SCAF4, SCARA3, SCCPDH,
SCEL, SCN8A, SCRN1, SDC1, SDC4, SDF4, SEC13, SEC14L1, SEC14L2, SEC14L3, SEC23A, SEC24C, SEC31A, SEC61A1, SECTM1, SEH1L, SEMA3F, SEMA4B, SEMA7A, SEPTIN10, SEPTIN6, SEPTIN9, SERPINB2, SERPINB5, SERPINB6,
SERPINB8, SERPINE1, SERPINE2, SERPINH1, SGCB, SGK1, SGO2, SGPL1, SH2B3, SH3BGRL3, SH3BP5L, SH3KBP1, SH3RF3, SH3TC2, SHARPIN, SHB, SHCBP1, SHH, SHISA2, SHISAL1, SHPK, SIDT1, SIM2, SIN3B, SIPA1L1,
SIPA1L3, SIRPA, SIRPB1, SIX1, SIX4, SKA2, SKI, SKIL, SLC10A3, SLC12A6, SLC16A1, SLC16A14, SLC16A2, SLC16A3, SLC16A9, SLC19A1, SLC20A1, SLC23A1, SLC25A12, SLC25A16, SLC25A21, SLC25A24, SLC25A32, SLC26A2, SLC2A1,
SLC2A4RG, SLC2A6, SLC35B1, SLC35B4, SLC35C1, SLC35E1, SLC35E2B, SLC35E4, SLC35F2, SLC35F3, SLC36A4, SLC37A1, SLC37A2, SLC38A1, SLC38A12, SLC39A13, SLC39A4, SLC39A9, SLC43A3, SLC49A4, SLC4A7, SLC4A8, SLC52A2, SLC5A3, SLC7A6,
SLC8B1, SLC9A7, SLC9D1, SLCO4A1, SLFN5, SLIT2, SLTM, SLX9, SMAD3, SMAD6, SMARCA1, SMARCA4, SMC4, SMC6, SMOX, SMPD4, SMTN, SMURF2, SMYD2, SNAI2, SNAPC1, SND1, SNF8, SNPH, SNRPB2,
SNX21, SOCS3, SOD2, SON, SORL1, SOWAHC, SOX21, SOX4, SOX7, SP100, SP3, SPAG9, SPART, SPATC1L, SPATS2L, SPC25, SPEG, SPINDOC, SPIRE1, SPOCK1, SPRED1, SPRED3, SPRY4, SPSB1, SPTAN1,
SPTBN1, SPTBN2, SPTLC3, SPTSSB, SQLE, SQOR, SQSTM1, SRBD1, SRC, SRGAP1, SRMS, SRP68, SRPK1, SRPRA, SRSF1, SRSF2, SSH1, SSR1, SSR3, SSU72, ST3GAL1, ST3GAL2, ST3GAL4, ST6GAL2, STAM2,
STARD9, STAT1, STAU1, STC1, STC2, STEAP3, STIL, STIMATE, STK10, STK17A, STK38, STK4, STRIP2, STS, STX2, STYX, SUCO, SULF2, SUMF1, SUMO2, SUPT4H1, SUV39H1, SVIL, SWAP70, SYNGAP1,
SYNJ2, SYNJ2BP, SYNJ2BP-COX16, SYNPO, TAC4, TACC1, TAF1B, TAF2, TAGLN2, TANC2, TASOR, TATDN2, TAX1BP3, TBC1D1, TBC1D16, TBC1D23, TBC1D5, TBL1X, TCEAL9, TCERG1, TCF19, TCIRG1, TEAD1, TENM4, TERF1,
TES, TEX2, TEX261, TFAM, TFAP2C, TFE3, TFG, TFPI2, TFRC, TGFA, TGFB1, TGFB2, TGFBI, TGFBR1, TGFBR2, TGIF1, TGOLN2, THBS1, THG1L, THSD4, TIMM17B, TIMP1, TIMP2, TIPARP, TJP1,
TK1, TLE1, TLK1, TLK2, TLN1, TLN2, TM2D2, TM4SF1, TMC6, TMCC2, TMED9, TMEM109, TMEM131, TMEM156, TMEM184B, TMEM185A, TMEM185B, TMEM254, TMEM255B, TMEM39A, TMEM41A, TMEM43, TMEM44, TMEM63A, TMEM70,
TMEM9, TMEM92, TMPRSS4, TMSB4X, TMX1, TNFAIP2, TNFAIP3, TNFRSF11A, TNFRSF12A, TNFRSF19, TNFRSF21, TNIP1, TNNC1, TNS3, TNS4, TOMM34, TONSL, TOP1, TOR4A, TOX4, TP53BP1, TPBG, TPD52, TPD52L2, TPGS1,
TPM3, TPRG1L, TPX2, TRAF3, TRAM1, TRAM2, TRAPPC10, TRHDE, TRIB1, TRIB2, TRIM25, TRIM37, TRIM44, TRIM58, TRIM8, TRIO, TRIP10, TRIP12, TRIP13, TRIP6, TRMT6, TRPC4AP, TSPAN15, TSPAN4, TSPAN5,
TSPAN6, TSPYL5, TTC1, TTC27, TTC3, TTC7B, TTL, TTLL11, TTPAL, TTYH2, TTYH3, TUBA1B, TUBA1C, TUBB, TUBGCP4, TUBGCP5, TWF2, TWSG1, TXNDC5, TXNRD1, TYK2, TYMS, U2AF2, UAP1, UBA6,
UBASH3B, UBE2A, UBE2E1, UBE2J2, UBE2L6, UBE2O, UBE2W, UBE2Z, UBL4A, UBP1, UBR5, UBTD1, UBTD2, UBTF, UGGT1, UHRF1, UNC13D, UPP1, URB1, USB1, USP24, USP25, USP36, USP9X, UTP18,
UTP20, UTRN, UXS1, VAMP3, VANGL1, VCF1, VCL, VDAC2, VEGFA, VEGFB, VEGFC, VEPH1, VEZF1, VIM, VIRMA, VMA21, VMP1, VOPP1, VPS16, VPS26A, VPS37B, VPS39, VPS72, VRK1, VTI1B,
WASHC2A, WASHC5, WDFY1, WDHD1, WDR45B, WDR76, WDR89, WFS1, WLS, WNK4, WNT5A, WNT7A, WNT7B, WNT9A, WWC3, WWP1, WWTR1, XYLT2, YAP1, YBX1, YES1, YKT6, YTHDF1, YWHAB, YWHAH,
YWHAZ, YY1AP1, ZBTB1, ZBTB18, ZBTB2, ZBTB38, ZC3H12A, ZC3H12C, ZCCHC24, ZDHHC3, ZDHHC5, ZEB1, ZFHX4, ZFP36L1, ZFYVE1, ZFYVE26, ZGPAT, ZHX1, ZMIZ1, ZMYM4, ZNF106, ZNF175, ZNF185, ZNF217, ZNF248,
ZNF251, ZNF266, ZNF281, ZNF319, ZNF365, ZNF385D, ZNF462, ZNF496, ZNF503, ZNF532, ZNF699, ZNF7, ZNF703, ZNF706, ZNF707, ZNF827, ZNHIT6, ZNRF1, ZSWIM8, ZWINT, ZYX
